# myotonic dystrophy type 1 DOID-11722 human GSE7177 sample 1053

Organism: Homo sapiens
Source: Enrichr library Disease Perturbations from GEO
Set type: genes differentially expressed in disease samples or models against controls
Resource: http://www.ncbi.nlm.nih.gov/geo/

Up-regulated or higher (316):
SAT1, PABIR2, CAMLG, B2M, TMEM123, PRNP, SARAF, GDI1, MGARP, MIR1244-3, GFPT2, DKK3, LRRN4, RPL36A, IFITM2, KTN1, AADAC, SMS, CXCL12, HSPA5, EIF1AX, EIF3CL, PSMB1, ENO1, GAR1,
BZW1, TCEAL4, VBP1, MCTS1, VAMP7, HNRNPK, PPP1CC, TMBIM4, GSTO1, RAB27B, GTF3C6, PCOLCE2, ARMCX6, MAGT1, MALAT1, MT1HL1, CD24, HMGN4, BEX1, DHX15, PGAM1, LOC100508591, FABP5, TXN, RAB5IF,
TOMM5, RGS4, AKR1B1, RABGGTB, STK26, MAGED1, COX7B, PAPSS2, PGK1, USP9X, RSL24D1, CSE1L, HMGB2, LOC654342, SNRPG, HLA-C, LAMP2, GGH, SACS, RAB31, TFPI2, KRT19, FRMD6, RPS3, MORC4,
TNC, ALCAM, NTN4, MEIS2, EPRS1, ACTR3, DSP, RPS4X, HMGB1, UBQLN2, DPYSL2, FLNA, PTTG1, PGM2, ADI1, ARMCX3, RNF11, CDIPT, EIF2S3, RPL39, NDUFB11, SELENOF, SERP1, TMEM200A, MTHFD2,
HSPB1, NUCLEOLIN, FUNDC1, MAN1A1, ACOT9, NCOA4, RPL5, TSPAN6, YWHAQ, XPOT, AIFM1, CCT6A, NDUFA1, HINT1, YWHAZ, SH3KBP1, IKBIP, UBA1, SSR4, MSN, BIRC2, HNRNPA1P10, RBBP7, NPNT, F3,
EOLA2, MTDH, PABPC4L, MRPL3, MIR22HG, TXNRD1, DYNLT3, ARF4, NAE1, EOLA1, KPNA2, STAG2, PSMC6, NAA10, CCND1, TFRC, BNIP3, ANXA1, CRNDE, TCEAL3, ATP2B1, PSMA4, TAX1BP3, EEF1A1, BEX3,
RPL41, SLC7A5, XYLT1, CXCL14, AMIGO2, SMG1P5, SCG5, HPRT1, C1QBP, LAMTOR5, MELK, YWHAB, SDCBP, GSDME, MFSD1, CTSB, PABPC3, DEK, EIF1, GPX8, ALDH2, PSAT1, AFG3L2, GNG10, NNMT,
PTP4A2, HSD17B10, PGRMC1, ANLN, NCKAP1, SMARCA1, HMGN3, ERRFI1, ATP13A3, PRSS23, MXRA5, TCEAL8, DKC1, SYAP1, IER3IP1, H2AZ1, RECQL, LOC728825, RPL10, NUCKS1, KRTAP2-3, CCNB1, RPS6, FLRT3, PSMD14,
PALM2AKAP2, EIF3M, MOSPD1, RTN4, HSPD1, SUMO2, ATP6AP2, NARS1, MRFAP1, TMEM14B, RPS16, RRM2, TMSB4X, DKK1, PLS3, NAP1L3, HMGN2, LGALS1, TVP23B, LYPLA1, PIN4, PAM, RAP2C, GJA1, RTL8C,
ETFA, LGALS3, HSPA8, UBA2, TCEAL9, HNRNPM, TPT1, NPM1, KRT8, OAT, LUM, CBX3, ELOC, ADAMTS1, TUBA4A, PRDX4, HCCS, CDK2AP1, OLA1, HTATSF1, INHBE, NOP58, UBE2A, SLC7A11, ATP1B3,
RCN1, ATP11C, PTGES3, MMADHC, AP1S2, DDX5, MRPL20, HNRNPA1, PRR11, IL13RA1, MT-ND6, HIGD1A, GLA, MORF4L2, GARS1, HNRNPA2B1, BCAP31, S100A10, HIF1A, YBX1, PSMD10, MT1X, MMGT1, F2RL1, FGF7,
SCP2, PTMA, DDX3X, PDHA1, MT1E, CKS2, VPS4B, CYCS, HSPA1A, TBCA, MME, NPTN, SLC38A2, PSMD2, ARMCX1, SPIN4, CCT8, MDH2, NDUFS6, RPS7, SLC25A5, HNRNPH2, MT2A, CALM2, PPA1,
PNMA8A, PTX3, EEF1A1P9, UAP1, SLC39A10, HSP90AA1, SEPHS2, EGFL6, FOXD1, VDAC3, GBE1, TALDO1, ARL6IP1, CHMP5, FAM177A1, STMN2

Down-regulated or lower (283):
RPLP0, NACA, CNN1, ACTA2, RPS27L, COL3A1, TTC3, CCND2, LTBP1, COX7C, GLIPR1, RPL9, POSTN, HEPH, NREP, RPL37A, RPN2, ARSJ, GNG5, AP2M1, COMMD8, TMSB10, RPS20, DDX3Y, SNHG8,
EIF3E, FKBP11, VIM, LRRC17, ITM2C, CYBRD1, RPSA, RPLP0P6, ZMAT3, GPX1, RGS2, CCN1, SULF1, TAGLN, PALLD, P4HA1, CDKN1A, MAP1B, EIF3F, PLOD1, FBN2, PTTG1IP, FAU, RPL32, SERPINE2,
NDUFS5, RPL36, QARS, RPL23, TUBA1C, DDOST, ITGAV, RPL14, COXFA4, SGK1, VGLL3, FERMT2, RPL13, PDLIM1, IMPDH2, CSRP1, UBC, NME4, APEX1, TIMP2, EIF4H, CD63, NONO, MLLT11, MYL9,
SEC31A, MYOF, UQCRC1, DAD1, EEF2, POLR2L, EEF1B2, RPL8, RABAC1, CCDC80, EFEMP1, CEMIP, CAV1, RAI14, COLEC12, ANXA6, PENK, EPAS1, PPIB, LAMC1, MYH10, CDC42EP3, RPS26, C1orf54, ACTB,
VKORC1, GAPDH, GABARAP, RPS3A, ATRAID, GNAS, NOP53, OST4, OXTR, PRRX1, TPM4, MARCKSL1, C1orf198, RPL13A, PFDN5, RPL3, OAZ1, FILIP1L, ATF4, RPL4, RPL19, LASP1, RPL30, CHSY1, IRF2BPL,
IGFBP5, RPS11, COL12A1, RPS15, CD81, RPL31, FHL2, RPS17, MMP2, RPL35, THBS2, UBA52, RPS13, RPL29, SNRPD2, PAMR1, SYNPO2, WWTR1, KCTD12, PCDH18, SFRP1, RPS5, RPL22, TUBA1B, EIF3L,
CSNK2B, RPL17, RPS29, TXNDC5, RPS4Y1, LGMN, COL5A2, VCAM1, RPS24, NDUFA13, RPL12, COL6A2, ITGA5, TUBB, RAB13, FBN1, RPS12, EIF4A1, UQCRH, ACTG2, FZD7, ISCU, ADM, VCL, CFHR1,
MT-CO1, RPS19, RPL23A, MT-ND3, IVNS1ABP, EEF1G, LDHB, CCN2, DIO2, CAP1, DLK1, NME1-NME2, CALD1, RPL11, LOX, MAGED2, COL4A2, IER3, ACTN1, RPL24, RPL28, COL4A1, TNS3, COX6B1, RPL21,
NISCH, RPL7A, CETN2, RPS9, MAB21L2, TDO2, TUBA1A, FSTL1, MEST, WNT5A, GREM1, RPL38, SEC31B, PDHB, RFLNB, RAN, CSRP2, CTSA, H4C3, RPL27A, CORO1C, SELENOP, COL6A3, DLC1, MGP,
TPM2, OSTC, COL11A1, PDGFC, KDELR3, DCAF6, DDIT4, CYP1B1, PRSS35, RPL13AP6, ATP5PO, HNRNPA0, RPS2, LGALS3BP, TIMP3, IGFBP6, NBPF14, MYLK, SHC1, RPS18, COL1A2, RACK1, SCG2, NDUFA12, MYOCD,
MT-CO2, ROBO1, FAM114A1, WDR1, EFEMP2, PCOLCE, MMP1, CKAP4, MT-ND4, TXNIP, ATP10D, LDHA, TUBB6, ARRDC4, SNHG32, COL1A1, DYNLL1, HEG1, CD248, TSPAN13, PLD3, TMEM258, VCAN, CCNG1, P3H1,
NLRP1, KRT18, SNHG16, MAP3K7CL, CHN1, SRP14, HTRA1, EIF4A2

Study: GSE7177
